Set: CPC019 VCAP 6H-BRD-K83816656-10.0
Species: Homo sapiens
Database: Enrichr library LINCS L1000 Chem Pert
Set type: genes differentially expressed after treatment with a drug or compound
Resource: https://clue.io/

Up-regulated or higher (37):
- APEH (acylaminoacyl-peptide hydrolase)
- CASP10 (caspase 10)
- SLC30A10 (solute carrier family 30 member 10)
- SIKE1 (suppressor of IKBKE 1)
- RPL18 (ribosomal protein L18)
- NOTCH1 (notch receptor 1)
- C6orf47 (chromosome 6 open reading frame 47)
- PLXDC1 (plexin domain containing 1)
- SLC38A6 (solute carrier family 38 member 6)
- ETF1 (eukaryotic translation termination factor 1)
- AGRN (agrin)
- C5 (complement C5)
- PLXNB1 (plexin B1)
- CLEC4A (C-type lectin domain family 4 member A)
- CNOT8 (CCR4-NOT transcription complex subunit 8)
- SERPINB3 (serpin family B member 3)
- RNASEH2A (ribonuclease H2 subunit A)
- SLC22A1 (solute carrier family 22 member 1)
- EGFR (epidermal growth factor receptor)
- SLC3A2 (solute carrier family 3 member 2)
- RFPL2 (ret finger protein like 2)
- NET1 (neuroepithelial cell transforming 1)
- GAPDH (glyceraldehyde-3-phosphate dehydrogenase)
- MNAT1 (MNAT1 component of CDK activating kinase)
- SPINK2 (serine peptidase inhibitor Kazal type 2)
- PLXNA1 (plexin A1)
- RETREG2 (reticulophagy regulator family member 2)
- AMT (aminomethyltransferase)
- STUB1 (STIP1 homology and U-box containing protein 1)
- DBP (D-box binding PAR bZIP transcription factor)
- IL1R2 (interleukin 1 receptor type 2)
- SSTR3 (somatostatin receptor 3)
- AMZ2 (archaelysin family metallopeptidase 2)
- WASHC3 (WASH complex subunit 3)
- PODXL (podocalyxin like)
- ADH5 (alcohol dehydrogenase 5 (class III), chi polypeptide)
- ABCF2 (ATP binding cassette subfamily F member 2)

Down-regulated or lower (6):
CRH, HNF4A, HSPG2, NUDT7, PRR5, TLR5
